CPC006 EFO27 6H-tg101348-11.1
Homo sapiens, Enrichr library LINCS L1000 Chem Pert

Set type: genes differentially expressed after treatment with a drug or compound
Resource: https://clue.io/

Up-regulated or higher (107):
IDUA, ADRB3, KDM4C, NRF1, ADH5, CD164, FBXL12, ZNF287, HLA-DRA, BBIP1, NR0B1, TAF4, CPNE3, IMPDH1, ODR4, TAF1A, C5, ANKRD13C-DT, GOLGA1, PREPL, BMP3, DRD1, APMAP, ATP13A1, L1CAM,
FAM234B, CLEC4A, IDH2, NRTN, BUB1, DPYD, RETREG2, BABAM2, GUCY1B1, ANKRD26, ZSCAN18, ARHGAP28, TLCD3A, PITPNM1, TOR1A, P4HA2, GZMH, TMX1, LMF2, CAPRIN1, ZSCAN12, SLC35A1, ZNHIT2, CA12, CNIH1,
CHML, ZNF862, IFNA2, RAB11FIP2, ZPBP, BAG5, CCND2, WFDC8, KAZALD1, KLK3, CALM1, TNK2, IGFBP1, PAGR1, ALOX5AP, ZNF91, NRSN2, POU3F2, GPR135, CAPN9, HAB1, KBTBD11, TP53BP1, ARFIP1, DHRS2,
ABL1, ZSWIM1, ATRX, ASGR2, CALD1, CCKBR, ELOC, BBS10, FZD1, EI24, RAP2A, P2RY2, HHEX, FZD9, HPCAL4, THRA, MFSD1, KRT4, NPHP4, ZSCAN5A, NHLRC2, TMEM94, NR0B2, APOE, DDB2,
ARG2, AURKA, LAMB4, CDC14B, ZNF783, CCNC, PSMC6

Down-regulated or lower (87):
- ACSL5 (acyl-CoA synthetase long chain family member 5)
- DRAM1 (DNA damage regulated autophagy modulator 1)
- ASMT (acetylserotonin O-methyltransferase)
- COL19A1 (collagen type XIX alpha 1 chain)
- SH3BP5 (SH3 domain binding protein 5)
- AHNAK (AHNAK nucleoprotein)
- LPGAT1 (lysophosphatidylglycerol acyltransferase 1)
- CD63 (CD63 molecule)
- TXNRD1 (thioredoxin reductase 1)
- ALDH18A1 (aldehyde dehydrogenase 18 family member A1)
- ARHGEF17 (Rho guanine nucleotide exchange factor 17)
- CNDP2 (carnosine dipeptidase 2)
- CENPS (centromere protein S)
- MTERF3 (mitochondrial transcription termination factor 3)
- APBB2 (amyloid beta precursor protein binding family B member 2)
- AOX1 (aldehyde oxidase 1)
- ACTR5 (actin related protein 5)
- DDX31 (DEAD-box helicase 31)
- POP4 (POP4 ribonuclease P/MRP subunit)
- SMNDC1 (survival motor neuron domain containing 1)
- HTR3A (5-hydroxytryptamine receptor 3A)
- ATP11A (ATPase phospholipid transporting 11A)
- GNA11 (G protein subunit alpha 11)
- C2 (complement C2)
- DNAH9 (dynein axonemal heavy chain 9)
- NRAS (NRAS proto-oncogene, GTPase)
- PCLAF (PCNA clamp associated factor)
- RBM6 (RNA binding motif protein 6)
- PTMA (prothymosin alpha)
- EIF2B3 (eukaryotic translation initiation factor 2B subunit gamma)
- KIF2C (kinesin family member 2C)
- CAPN10 (calpain 10)
- ARHGEF4 (Rho guanine nucleotide exchange factor 4)
- ATP2A3 (ATPase sarcoplasmic/endoplasmic reticulum Ca2+ transporting 3)
- TSPAN3 (tetraspanin 3)
- CTBS (chitobiase)
- BIN1 (bridging integrator 1)
- ASGR1 (asialoglycoprotein receptor 1)
- EIF3M (eukaryotic translation initiation factor 3 subunit M)
- HOMER2 (homer scaffold protein 2)
- CHMP1B (charged multivesicular body protein 1B)
- CHD8 (chromodomain helicase DNA binding protein 8)
- FEV (FEV transcription factor, ETS family member)
- EHMT1 (euchromatic histone lysine methyltransferase 1)
- PRPF18 (pre-mRNA processing factor 18)
- AMIGO2 (adhesion molecule with Ig like domain 2)
- AMACR (alpha-methylacyl-CoA racemase)
- TCERG1 (transcription elongation regulator 1)
- AK2 (adenylate kinase 2)
- CNOT7 (CCR4-NOT transcription complex subunit 7)
- MTCL1 (microtubule crosslinking factor 1)
- BHLHE40 (basic helix-loop-helix family member e40)
- CD6 (CD6 molecule)
- CDC40 (cell division cycle 40)
- HSD17B11 (hydroxysteroid 17-beta dehydrogenase 11)
- FAM50A (family with sequence similarity 50 member A)
- TAFAZZIN (tafazzin, phospholipid-lysophospholipid transacylase)
- BBIP1 (BBSome interacting protein 1)
- HTR5A (5-hydroxytryptamine receptor 5A)
- HNRNPH2 (heterogeneous nuclear ribonucleoprotein H2)
- NFIB (nuclear factor I B)
- PIN1 (peptidylprolyl cis/trans isomerase, NIMA-interacting 1)
- DDIT4 (DNA damage inducible transcript 4)
- PRR5 (proline rich 5)
- AMMECR1 (AMMECR nuclear protein 1)
- MVB12B (multivesicular body subunit 12B)
- ARHGAP25 (Rho GTPase activating protein 25)
- AKAP13 (A-kinase anchoring protein 13)
- FERMT2 (FERM domain containing kindlin 2)
- LINC01565 (long independently transcribed non-coding RNA 1565)
- CHPF2 (chondroitin polymerizing factor 2)
- SNHG20 (small nucleolar RNA host gene 20)
- DOC2B (double C2 domain beta)
- ACOT7 (acyl-CoA thioesterase 7)
- CENPM (centromere protein M)
- GMPPA (GDP-mannose pyrophosphorylase A)
- NALF2 (NALCN channel auxiliary factor 2)
- EPB41L2 (erythrocyte membrane protein band 4.1 like 2)
- FAM149B1 (family with sequence similarity 149 member B1)
- HLA-DMA (major histocompatibility complex, class II, DM alpha)
- EIF5 (eukaryotic translation initiation factor 5)
- JPT2 (Jupiter microtubule associated homolog 2)
- ARL3 (ARF like GTPase 3)
- RECK (reversion inducing cysteine rich protein with kazal motifs)
- MAPKAPK2 (MAPK activated protein kinase 2)
- CCL5 (C-C motif chemokine ligand 5)
- KLHL9 (kelch like family member 9)
